Set: ANLE-138B
Species: Homo sapiens
Database: Enrichr library LINCS L1000 Chem Pert Consensus Sigs
Set type: genes differentially expressed after treatment with a drug or compound
Resource: https://maayanlab.cloud/sigcom-lincs/#/Download

Up-regulated or higher (247):
KLF2 ADCY3 DACT1 LEPR FOXD1 MT1E CCND1 KRT23 CST3 SEC11A AMD1 SORBS1 FJX1 COL4A1 LIPG ASCL1 MPPED2 DKK1 CD59 SGCB LOX TNC FOSL1 SFN LAMC1
UBE2S RHOBTB3 RCN1 CD81 GAL FERMT2 IFITM2 AKIRIN1 FBXL12 PLEKHJ1 PROM1 EIF2S3 CHL1 SACS PLOD2 TYRP1 NPM1 MT1HL1 GPX1 HIGD2A PRRG1 EFNB2 RPL36 GOLGA8H UGCG
BATF3 LOXL1 DST FNDC3B MT1H PDIA3 VCAN FOXC1 FAM171A1 PHLDA1 LAMB1 EPHB2 TSPAN5 SRPX BIRC5 CNR1 NR2F1 NPR3 PLAU RCAN1 CAPN6 ZNF264 LYN SPDEF TNFAIP3
ABCG2 PLK1 PFKFB3 DEPTOR NR2F2 IER3 SERPINE2 ADAMTS5 TOMM20 MT1X CXCL12 EHBP1 SCGB2A1 PODXL GREB1 TCN1 SDC2 RPIA TIMM22 GRAMD2B PLAUR SRPX2 ZMAT3 AOX1 CXCL8
PELI2 CDC20 ALCAM NACC2 CDH2 CRYAB SERPINA1 GPX3 ZNF91 MFAP3L PTGER4 PCYOX1 KLF6 NPAS3 LOXL2 CA12 AK4 S100A10 NES RARRES1 SLC26A2 OXA1L CAPG CCL2 PRMT1
SALL1 MARCKS ADM ANP32E TNFRSF10B MRC2 GRIA2 TGFB1I1 PLAT CDH3 DDX21 MDFIC ADGRA3 PEBP1 DCTD SPTBN1 COL4A2 FGF1 MICB ERAP2 OXTR ADAMTS1 MT1F TENT5A SERPINE1
SLC4A4 GADD45B CCNG1 NUCKS1 RSL1D1 PER2 NT5E LTF AOC1 DMD TTYH1 RGS4 HACD1 HBD PTX3 AGT SLC27A2 TARBP1 TRIM44 CTSG CHD7 UBE2G2 THBS1 NME4 AREG
CRABP1 IL6 FMO2 ADGRE1 S100A7 CXCL3 PLP1 ANKRD10 SORBS3 SLC5A6 EYA2 DHTKD1 ABCA8 F3 F2R NDRG2 ALDH1A3 NETO2 GNAS RGS5 COL9A3 SLC39A6 TACC1 CA2 TLE1
ADAM19 CXCL2 ANXA6 ANXA3 PCCA IKBKE TFF3 PRR7 ACTN1 SERPINB2 TFF1 EDN1 FAM107A PMP2 EREG AKAP12 EMP3 CXCL5 MFAP5 EDN3 RET SFRP1 KANK1 PCDH9 RAD23B
GPM6B SLC9D1 PIK3R1 TIMP4 SPRY2 ENC1 MSX1 IGFBP5 SATB2 BRD2 PHLDA2 TGFBR3 GLIPR1 CCN1 S100A2 LGR5 ANXA1 TUBB HS3ST3A1 SET SELL ZBTB38

Down-regulated or lower (244):
ABCC3, ABCF1, ABHD3, ADGRG2, ADGRG6, AKR1C1, AKR1C2, AKR1C3, ALDH2, ALOX5, ANXA4, ARFGAP3, ARG2, ARNT2, ASNS, ATF3, ATP11B, ATP6V0D1, ATP6V1E1, ATXN10, BCAM, BEX1, BIRC3, BLNK, BTG2,
BTK, C1QB, C4BPA, CASP10, CASP9, CCR2, CD19, CD40, CD46, CD52, CD55, CD9, CDK1, CDK5RAP3, CEACAM6, CEP57, CERS4, CFD, CHAC1, CITED2, CLEC2B, CLTA, CPA3, CPB1, CSF2RB,
CTNND1, CX3CL1, CXCL13, CYP4B1, DAPK1, DENND1B, DEPP1, DFFA, DGCR2, DGKD, DNAJC12, DUSP5, EFNA1, EIF1AY, EIF2AK1, EXT1, EZR, F5, FBLN1, FCGR2B, FGA, FGB, FGFR2, FGG, FRZB,
GCNT3, GEM, GGA1, GNE, GOLGB1, GPNMB, GRK5, GSDMB, GSPT2, GSTA1, GSTA4, HABP2, HEBP1, HK2, HLA-DMB, HLA-DPA1, HLA-DRA, HOPX, HOXD1, HPGD, HPN, HPSE, IFI44, IFI44L, IFIT1,
IFT57, IL10RA, IPO13, ITGAM, JCHAIN, JUP, KDM5D, KIAA0930, KLHDC2, KLHL9, KMO, LMO3, LPAR6, LPCAT1, LRRC15, LTB, LUM, LY96, LYPD1, MAGED1, MAOA, MAPK1, MEST, MFAP4, MMP2,
MMP7, MTUS1, MX1, MYO1D, MYRF, MZB1, NARF, NCF2, NDNF, NELL2, NFATC3, NIT1, NPTX2, NR0B1, NUDT11, NVL, NXN, OAS1, OSBPL10, PACSIN2, PAPSS1, PDCD6, PFKM, PHTF2, PIK3CA,
PKP1, PLA2G1B, PLA2G4A, PLAAT3, PLCXD1, PLEK, PLEKHM1, PLXNB2, PMM2, PNOC, PON3, POP4, POU2AF1, PPFIBP2, PPL, PPOX, PPP1R3C, PRKCB, PTP4A3, PTPN13, RAB13, RAB38, RAB5B, RAD51AP1, RAPGEF5,
RARRES2, RBM47, RBX1, RCBTB2, RIN2, RNASE1, RNF128, RNF19B, RNF5, ROGDI, RPS4Y1, SCGB1A1, SEL1L, SFTPA2, SFTPB, SFTPC, SHB, SLC12A7, SLC1A1, SLC27A3, SLC38A1, SLC38A2, SLC7A7, SMARCA1, SMCO4,
SNAP23, SNAP29, SNX13, SNX7, SOCS1, SPINK1, SPON2, SRD5A1, SSBP2, SST, ST6GAL1, STAB1, SULT1C2, TACC2, TBC1D9, TENT4A, TESK1, TFAP2A, TIMM17B, TM4SF4, TMC5, TMEM106C, TMEM135, TNNC2, TOP2A,
TP63, TPSAB1, TPSB2, TRIB3, TSPAN13, TSPAN8, TYMP, UBR7, USP18, VNN1, VPS37C, WDR13, WDR26, WWC3, XCL1, ZBTB5, ZDHHC11, ZFP36, ZFPM2
